Gene set: LJP005 A375 24H-pelitinib-0.12
Species: Homo sapiens
Database: Enrichr library LINCS L1000 Chem Pert
Set type: genes differentially expressed after treatment with a drug or compound
Resource: https://clue.io/

Up-regulated or higher (74):
ARHGEF2 ASNS ATF4 ATP6V1D BCL2L1 BIRC3 C6orf62 CBS CCDC92 CCPG1 CD55 CEBPB CEBPG CHAC1 CHI3L1 CNOT4 CRISP3 CTH DDIT3 FXYD2 GARS1 GFPT1 GRB10 HAX1 HERPUD1
HMOX1 HP IARS1 IDO1 IFIT1 IFITM1 IFRD1 INHBE ISG15 JADE2 JCHAIN KDELR3 LAMA3 LOXL1 LRRC8D MAL MARS1 MMP1 MMP10 MPO MTHFD2 NARS1 NIBAN1 NUPR1 OAS1
PCK2 PDLIM5 PHGDH PMAIP1 PSAT1 PYCR1 SARS1 SEC22B SHMT2 SLC1A4 SLC1A5 SLC2A10 SLC38A1 SLC7A1 SLC7A11 SRGN STC2 TNFRSF11B TRIB3 TSC22D3 WARS1 XBP1 XPOT YARS1

Down-regulated or lower (63):
ADGRA3 ALDOC ANOS1 AQP1 ASCL1 BCHE CAV1 CD44 CHRDL1 CKB CLIC3 COL14A1 COL9A3 DCHS1 DHRS3 DPYSL3 EDNRA EDNRB EGFL6 FBLN1 FLRT2 GPM6B HBB HNRNPL HPGD
HSPB8 ID4 IFI16 IGF1 LAMA4 LAMB1 LAMP5 LRP4 MAF MAP3K5 MARCKSL1 MATN2 MYH11 MYLK NFIB NID1 PCDH9 PFKFB3 PGM1 PLP1 PMP2 PRAME RBMS1 REEP1 RHOBTB3
S100B SEMA3C SFN SFRP1 SLC5A3 SORBS1 SOX11 SRPX SRSF6 SYNM TUBB6 VCAN WWTR1
